# Sildenafil

Organism: Homo sapiens
Source: Harmonizome dataset DeepCoverMOA Drug Mechanisms of Action
Set type: drug perturbation
Association: gene-small molecule associations by differential expression of gene following small molecule perturbation
Measurement: protein expression by mass spectrometry

High expression (99):
USP19 NCOR1 PDE9A SPTBN5 BAHCC1 PUM2 MAP3K5 CRYBG2 CR2 FDXACB1 PLCB4 PPFIA3 ASB8 DEPDC1 ATF6B OAF UHMK1 RBX1 RARA PGBD2 RABEP2 PLEKHN1 HIPK1 SP100 SCRN3
MYBL1 COA4 MAP1A FASTK ZNF397 DUSP22 BCDIN3D PAQR7 DERPC CDC25A CXXC5 SMIM26 HDIP1 NFKBIL1 RPP25 RBMS1 NECAB3 SHC4 UPRT NDUFB8 CCDC77 KLF4 KMT2B BCL9 TMEM129
BBS4 ZNF431 LMO4 ZNF267 MYCBP SIKE1 PLEKHJ1 ENO1 KSR1 AZIN1 ALMS1 GPRC5B CKS2 KIFC3 SLC2A3 CBY1 USP43 PJA1 NFYB DKK1 PLAAT3 TOR1AIP2 ZNF2 MFHAS1 PPP1R15B
MGA MDM4 KALRN SNX19 DNAJB5 ITFG2 PEX19 PCLO HROB SPATA2L ZBED1 BORA ZNF511 CECR2 APOLTP SUCO RWDD2B MADD EIF4EBP1 CGRRF1 CC2D2A HINT1 H2AC21 BTG3

Low expression (99):
- KLHL23 (kelch like family member 23)
- KIF26A (kinesin family member 26A)
- ZNF654 (zinc finger protein 654)
- ACTBL2 (actin beta like 2)
- ZNF524 (zinc finger protein 524)
- PLEKHH2 (pleckstrin homology, MyTH4 and FERM domain containing H2)
- FUT1 (fucosyltransferase 1 (H blood group))
- ZNF428 (zinc finger protein 428)
- EVA1C (eva-1 homolog C)
- ITGB8 (integrin subunit beta 8)
- ELF3 (E74 like ETS transcription factor 3)
- KLHL36 (kelch like family member 36)
- ABHD18 (abhydrolase domain containing 18)
- SAXO6 (stabilizer of axonemal microtubules 6)
- COL13A1 (collagen type XIII alpha 1 chain)
- SNTA1 (syntrophin alpha 1)
- ARHGEF28 (Rho guanine nucleotide exchange factor 28)
- DHRS3 (dehydrogenase/reductase 3)
- HSP90AA4P (heat shock protein 90 alpha family class A member 4, pseudogene)
- MICB (MHC class I polypeptide-related sequence B)
- APOBEC3G (apolipoprotein B mRNA editing enzyme catalytic subunit 3G)
- DNAJC6 (DnaJ heat shock protein family (Hsp40) member C6)
- PRR36 (proline rich 36)
- DIPK1B (divergent protein kinase domain 1B)
- TFPI (tissue factor pathway inhibitor)
- ZNF580 (zinc finger protein 580)
- TBC1D31 (TBC1 domain family member 31)
- WDR90 (WD repeat domain 90)
- RFX3 (regulatory factor X3)
- SYNE1 (spectrin repeat containing nuclear envelope protein 1)
- DNAH8 (dynein axonemal heavy chain 8)
- LTBP3 (latent transforming growth factor beta binding protein 3)
- CCDC102A (coiled-coil domain containing 102A)
- ALDOA (aldolase, fructose-bisphosphate A)
- TMCO4 (transmembrane and coiled-coil domains 4)
- C9orf72 (C9orf72-SMCR8 complex subunit)
- NEIL1 (nei like DNA glycosylase 1)
- LYST (lysosomal trafficking regulator)
- ATXN3 (ataxin 3)
- RFX7 (regulatory factor X7)
- ATL1 (atlastin GTPase 1)
- BLTP1 (bridge-like lipid transfer protein family member 1)
- MITD1 (microtubule interacting and trafficking domain containing 1)
- GATD1 (glutamine amidotransferase class 1 domain containing 1)
- WDR53 (WD repeat domain 53)
- GALT (galactose-1-phosphate uridylyltransferase)
- PXMP4 (peroxisomal membrane protein 4)
- PSIP1 (PC4 and SRSF1 interacting protein 1)
- EIF3C (eukaryotic translation initiation factor 3 subunit C)
- AKR1C3 (aldo-keto reductase family 1 member C3)
- LOXL2 (lysyl oxidase like 2)
- ZNF557 (zinc finger protein 557)
- RGPD8 (RANBP2 like and GRIP domain containing 8)
- SGSH (N-sulfoglucosamine sulfohydrolase)
- SNTB1 (syntrophin beta 1)
- IFIT3 (interferon induced protein with tetratricopeptide repeats 3)
- ZFTA (zinc finger translocation associated)
- MCTP2 (multiple C2 and transmembrane domain containing 2)
- DMD (dystrophin)
- TINAGL1 (tubulointerstitial nephritis antigen like 1)
- VPS54 (VPS54 subunit of GARP complex)
- CDKN1B (cyclin dependent kinase inhibitor 1B)
- ZNF264 (zinc finger protein 264)
- CHKB (choline kinase beta)
- RTN4R (reticulon 4 receptor)
- CYP24A1 (cytochrome P450 family 24 subfamily A member 1)
- ZNF304 (zinc finger protein 304)
- NAP1L1 (nucleosome assembly protein 1 like 1)
- NRM (nurim)
- ARHGAP31 (Rho GTPase activating protein 31)
- TMEM179B (transmembrane protein 179B)
- MCOLN1 (mucolipin TRP cation channel 1)
- CDKN1A (cyclin dependent kinase inhibitor 1A)
- SLC35C1 (solute carrier family 35 member C1)
- TATDN2 (TatD DNase domain containing 2)
- TFPT (TCF3 fusion partner)
- STYK1 (STY kinase 1)
- DEDD (death effector domain containing)
- OTC (ornithine transcarbamylase)
- B3GNT3 (UDP-GlcNAc:betaGal beta-1,3-N-acetylglucosaminyltransferase 3)
- GPATCH3 (G-patch domain containing 3)
- KLK6 (kallikrein related peptidase 6)
- FKBPL (FKBP prolyl isomerase like)
- SLC23A2 (solute carrier family 23 member 2)
- TRIM2 (tripartite motif containing 2)
- FAM76B (family with sequence similarity 76 member B)
- VWA3B (von Willebrand factor A domain containing 3B)
- DPY30 (dpy-30 histone methyltransferase complex regulatory subunit)
- ADIRF (adipogenesis regulatory factor)
- TMEM186 (transmembrane protein 186)
- ICAM5 (intercellular adhesion molecule 5)
- SETD5 (SET domain containing 5)
- GNAZ (G protein subunit alpha z)
- FADS1 (fatty acid desaturase 1)
- ZC3H12C (zinc finger CCCH-type containing 12C)
- ATP9A (ATPase phospholipid transporting 9A)
- ANO8 (anoctamin 8)
- SLC9A7 (solute carrier family 9 member A7)
- GRAMD4 (GRAM domain containing 4)

Link: https://pubchem.ncbi.nlm.nih.gov/compound/135398744
